# LJP005 MDAMB231 3H-radicicol-0.37

Organism: Homo sapiens
Source: Enrichr library LINCS L1000 Chem Pert
Set type: genes differentially expressed after treatment with a drug or compound
Resource: https://clue.io/

Up-regulated or higher (28):
- AKR1C1 (aldo-keto reductase family 1 member C1)
- BAG3 (BAG cochaperone 3)
- BASP1 (brain abundant membrane attached signal protein 1)
- CBX1 (chromobox 1)
- CD200 (CD200 molecule)
- COL3A1 (collagen type III alpha 1 chain)
- CPS1 (carbamoyl-phosphate synthase 1)
- DNAJA1 (DnaJ heat shock protein family (Hsp40) member A1)
- DNAJB1 (DnaJ heat shock protein family (Hsp40) member B1)
- FGA (fibrinogen alpha chain)
- FGG (fibrinogen gamma chain)
- HSPA1A (heat shock protein family A (Hsp70) member 1A)
- HSPA6 (heat shock protein family A (Hsp70) member 6)
- HSPA8 (heat shock protein family A (Hsp70) member 8)
- HSPB1 (heat shock protein family B (small) member 1)
- HSPD1 (heat shock protein family D (Hsp60) member 1)
- HSPH1 (heat shock protein family H (Hsp110) member 1)
- IGFBP5 (insulin like growth factor binding protein 5)
- KDELR3 (KDEL endoplasmic reticulum protein retention receptor 3)
- LIMCH1 (LIM and calponin homology domains 1)
- LYZ (lysozyme)
- MARCKS (myristoylated alanine rich protein kinase C substrate)
- MYLK (myosin light chain kinase)
- PPBP (pro-platelet basic protein)
- SELENOP (selenoprotein P)
- SNX11 (sorting nexin 11)
- TLE4 (TLE family member 4, transcriptional corepressor)
- TMEM204 (transmembrane protein 204)

Down-regulated or lower (36):
- ZIC1 (Zic family zinc finger 1)
- TIPARP (TCDD inducible poly(ADP-ribose) polymerase)
- POLE3 (DNA polymerase epsilon 3, accessory subunit)
- NR4A2 (nuclear receptor subfamily 4 group A member 2)
- AREG (amphiregulin)
- PHLDA1 (pleckstrin homology like domain family A member 1)
- DUSP5 (dual specificity phosphatase 5)
- H2BC5 (H2B clustered histone 5)
- PDHX (pyruvate dehydrogenase complex component X)
- KDM7A (lysine demethylase 7A)
- GSTM3 (glutathione S-transferase mu 3)
- MYBL1 (MYB proto-oncogene like 1)
- H1-2 (H1.2 linker histone, cluster member)
- IER3 (immediate early response 3)
- MAN1A1 (mannosidase alpha class 1A member 1)
- PCSK1 (proprotein convertase subtilisin/kexin type 1)
- SLC1A1 (solute carrier family 1 member 1)
- GPM6B (glycoprotein M6B)
- GPM6A (glycoprotein M6A)
- ST18 (ST18 C2H2C-type zinc finger transcription factor)
- PTN (pleiotrophin)
- MLPH (melanophilin)
- OLFM4 (olfactomedin 4)
- DUSP6 (dual specificity phosphatase 6)
- SNAP25 (synaptosome associated protein 25)
- SORL1 (sortilin related receptor 1)
- INSM1 (INSM transcriptional repressor 1)
- PRPF4 (pre-mRNA splicing tri-snRNP complex factor PRPF4)
- LTF (lactotransferrin)
- NEBL (nebulette)
- RNF128 (ring finger protein 128)
- SRPX (sushi repeat containing protein X-linked)
- SPRY2 (sprouty RTK signaling antagonist 2)
- TNC (tenascin C)
- CACNA1A (calcium voltage-gated channel subunit alpha1 A)
- FBP1 (fructose-bisphosphatase 1)
